Organism: Homo sapiens
Source: Harmonizome dataset NIBR DRUG-seq U2OS MoA Box Gene Expression Profiles
Set type: drug perturbation
Association: gene-drug perturbation associations by differential expression of gene following drug perturbation
Measurement: gene expression by RNA-seq

Increased expression (41):
UBC, RPS15, RPS5, HSD17B10, ELOB, CSNK2B, LGALS1, RPL18A, LAMTOR4, NAA38, C12orf57, ROMO1, RPL18, ATOX1, SCAND1, COX5B, VPS28, PHPT1, COX8A, RPS28, RABAC1, JPT1, ARMC6, NDUFB7, LSM7,
TIMM8B, FES, IGFBP1, TUFM, TIMP1, MYL6, NDUFA11, ZNHIT1, NUBP2, RPL35, PSMC3, RSL1D1, LSMEM1, RPS9, COX6B1, C19orf33

Decreased expression (53):
GXYLT2, SYT17, RNF11, SOWAHC, ETV5, DGKZ, TGFBRAP1, SRFBP1, PCNX4, IVNS1ABP, JAGN1, CCDC6, FBXO25, SUDS3, EIF1, RAB5IF, TIA1, MFHAS1, PDXDC1, MAK16, TRAPPC2, GNPTAB, KCNMB4, DHRS7, NIPA1,
VKORC1L1, DNMT3A, GNAS, PBX3, SYTL2, PPM1J, CYLD, LAMP2, BCL11A, SLC41A1, TPBG, SH3BGRL, POLR2K, MCM8, TEP1, SHROOM3, ECHDC3, HSDL2, TICRR, ELOVL6, ILDR2, CCDC90B, CRACR2A, PFDN1, LRP12,
SAYSD1, SURF4, TMCC2

Set: BA-06-RE84_0.01uM
Dose=0.01uM, 2-Oxo-1-phenacyl-4-[4-(thiophene-2-carbonyl)piperazin-1-yl]quinoline-3-carbonitrile, Macrophage Migration Inhibitory Factor (MIF) Inhibitors targeting MIF (Novartis, 21081936)
Link: https://pubchem.ncbi.nlm.nih.gov/compound/21081936
